Organism: Homo sapiens
Source: Enrichr library LINCS L1000 Chem Pert
Set type: genes differentially expressed after treatment with a drug or compound
Resource: https://clue.io/

Up-regulated or higher (77):
- PTPRZ1 (protein tyrosine phosphatase receptor type Z1)
- COBL (cordon-bleu WH2 repeat protein)
- CHI3L1 (chitinase 3 like 1)
- ITPRID2 (ITPR interacting domain containing 2)
- TM7SF2 (transmembrane 7 superfamily member 2)
- H2AC6 (H2A clustered histone 6)
- ERBB2 (erb-b2 receptor tyrosine kinase 2)
- GPX1 (glutathione peroxidase 1)
- BEX1 (brain expressed X-linked 1)
- H2BC12 (H2B clustered histone 12)
- CFB (complement factor B)
- PCCB (propionyl-CoA carboxylase subunit beta)
- AAMDC (adipogenesis associated Mth938 domain containing)
- ATP1B1 (ATPase Na+/K+ transporting subunit beta 1)
- PRSS23 (serine protease 23)
- MEIS1 (Meis homeobox 1)
- WNT5A (Wnt family member 5A)
- ORAI3 (ORAI calcium release-activated calcium modulator 3)
- GAB2 (GRB2 associated binding protein 2)
- UBA7 (ubiquitin like modifier activating enzyme 7)
- MXI1 (MAX interactor 1, dimerization protein)
- CCN2 (cellular communication network factor 2)
- CHL1 (cell adhesion molecule L1 like)
- FOSB (FosB proto-oncogene, AP-1 transcription factor subunit)
- CFI (complement factor I)
- ADD3 (adducin 3)
- EAPP (E2F associated phosphoprotein)
- TMEM135 (transmembrane protein 135)
- SHC1 (SHC adaptor protein 1)
- ZMAT3 (zinc finger matrin-type 3)
- CCL2 (C-C motif chemokine ligand 2)
- PYGL (glycogen phosphorylase L)
- MTMR11 (myotubularin related protein 11)
- SCAND1 (SCAN domain containing 1)
- C1RL (complement C1r subcomponent like)
- SULT1A1 (sulfotransferase family 1A member 1)
- SH3BGRL (SH3 domain binding glutamate rich protein like)
- SOX4 (SRY-box transcription factor 4)
- MATN2 (matrilin 2)
- HLA-DMA (major histocompatibility complex, class II, DM alpha)
- MINDY1 (MINDY lysine 48 deubiquitinase 1)
- SPTSSA (serine palmitoyltransferase small subunit A)
- FLRT3 (fibronectin leucine rich transmembrane protein 3)
- CYFIP2 (cytoplasmic FMR1 interacting protein 2)
- PDZK1IP1 (PDZK1 interacting protein 1)
- SLC26A2 (solute carrier family 26 member 2)
- NIPSNAP1 (nipsnap homolog 1)
- ERBB3 (erb-b2 receptor tyrosine kinase 3)
- LTBP3 (latent transforming growth factor beta binding protein 3)
- GSN (gelsolin)
- IRF9 (interferon regulatory factor 9)
- RETREG1 (reticulophagy regulator 1)
- H1-2 (H1.2 linker histone, cluster member)
- ST6GALNAC2 (ST6 N-acetylgalactosaminide alpha-2,6-sialyltransferase 2)
- LIMK2 (LIM domain kinase 2)
- TPP1 (tripeptidyl peptidase 1)
- EFNA1 (ephrin A1)
- S100A4 (S100 calcium binding protein A4)
- ANXA4 (annexin A4)
- SLC67A1 (solute carrier family 67 member 1)
- CALCOCO1 (calcium binding and coiled-coil domain 1)
- MYLK (myosin light chain kinase)
- BZW2 (basic leucine zipper and W2 domains 2)
- CCNG2 (cyclin G2)
- MSRB2 (methionine sulfoxide reductase B2)
- COPS7A (COP9 signalosome subunit 7A)
- WDR13 (WD repeat domain 13)
- CDK5RAP3 (CDK5 regulatory subunit associated protein 3)
- SCGB1A1 (secretoglobin family 1A member 1)
- POLD4 (DNA polymerase delta 4, accessory subunit)
- CPNE1 (copine 1)
- PLAAT4 (phospholipase A and acyltransferase 4)
- C11orf71 (chromosome 11 open reading frame 71)
- SPATA20 (spermatogenesis associated 20)
- HCFC1R1 (host cell factor C1 regulator 1)
- PRAF2 (PRA1 domain family member 2)
- MVP (major vault protein)

Down-regulated or lower (88):
- ADORA2B (adenosine A2b receptor)
- AGPAT5 (1-acylglycerol-3-phosphate O-acyltransferase 5)
- AK4 (adenylate kinase 4)
- AMIGO2 (adhesion molecule with Ig like domain 2)
- ANP32A (acidic nuclear phosphoprotein 32 family member A)
- ANP32E (acidic nuclear phosphoprotein 32 family member E)
- AP1S1 (adaptor related protein complex 1 subunit sigma 1)
- AREG (amphiregulin)
- ASNS (asparagine synthetase (glutamine-hydrolyzing))
- BAG3 (BAG cochaperone 3)
- BAX (BCL2 associated X, apoptosis regulator)
- BIRC5 (baculoviral IAP repeat containing 5)
- CCND1 (cyclin D1)
- CCT2 (chaperonin containing TCP1 subunit 2)
- CD164 (CD164 molecule)
- CD24 (CD24 molecule)
- CEACAM1 (CEA cell adhesion molecule 1)
- COL4A2 (collagen type IV alpha 2 chain)
- COL6A1 (collagen type VI alpha 1 chain)
- COTL1 (coactosin like F-actin binding protein 1)
- CTSH (cathepsin H)
- CXCL1 (C-X-C motif chemokine ligand 1)
- DKK1 (dickkopf Wnt signaling pathway inhibitor 1)
- DLST (dihydrolipoamide S-succinyltransferase)
- DNAJC12 (DnaJ heat shock protein family (Hsp40) member C12)
- DUSP6 (dual specificity phosphatase 6)
- EIF4EBP1 (eukaryotic translation initiation factor 4E binding protein 1)
- EIF5 (eukaryotic translation initiation factor 5)
- ENPP2 (ectonucleotide pyrophosphatase/phosphodiesterase 2)
- EZR (ezrin)
- FABP5 (fatty acid binding protein 5)
- FKBP11 (FKBP prolyl isomerase 11)
- FOSL1 (FOS like 1, AP-1 transcription factor subunit)
- GCH1 (GTP cyclohydrolase 1)
- GINS2 (GINS complex subunit 2)
- GRWD1 (glutamate rich WD repeat containing 1)
- HSPA13 (heat shock protein family A (Hsp70) member 13)
- HSPA8 (heat shock protein family A (Hsp70) member 8)
- IARS1 (isoleucyl-tRNA synthetase 1)
- IER3 (immediate early response 3)
- IGHM (immunoglobulin heavy constant mu)
- ITGB5 (integrin subunit beta 5)
- JCHAIN (joining chain of multimeric IgA and IgM)
- KIT (KIT proto-oncogene, receptor tyrosine kinase)
- KPNA2 (karyopherin subunit alpha 2)
- LAPTM4B (lysosomal protein transmembrane 4 beta)
- LMNB1 (lamin B1)
- MCM4 (minichromosome maintenance complex component 4)
- MRTO4 (MRT4 homolog, ribosome maturation factor)
- MTHFD2 (methylenetetrahydrofolate dehydrogenase (NADP+ dependent) 2, methenyltetrahydrofolate cyclohydrolase)
- MYBPC1 (myosin binding protein C1)
- NBL1 (NBL1, DAN family BMP antagonist)
- NOLC1 (nucleolar and coiled-body phosphoprotein 1)
- PAICS (phosphoribosylaminoimidazole carboxylase and phosphoribosylaminoimidazolesuccinocarboxamide synthase)
- PHLDA1 (pleckstrin homology like domain family A member 1)
- PHLDA2 (pleckstrin homology like domain family A member 2)
- PLAUR (plasminogen activator, urokinase receptor)
- PNP (purine nucleoside phosphorylase)
- POLE2 (DNA polymerase epsilon 2, accessory subunit)
- PPAT (phosphoribosyl pyrophosphate amidotransferase)
- PRPF4 (pre-mRNA splicing tri-snRNP complex factor PRPF4)
- PRPS1 (phosphoribosyl pyrophosphate synthetase 1)
- RAD23B (RAD23 nucleotide excision repair protein B)
- RAD51C (RAD51 paralog C)
- RAN (RAN, member RAS oncogene family)
- RCC1 (regulator of chromosome condensation 1)
- RRM2 (ribonucleotide reductase regulatory subunit M2)
- S100A2 (S100 calcium binding protein A2)
- S100A7 (S100 calcium binding protein A7)
- S100A9 (S100 calcium binding protein A9)
- SFRP1 (secreted frizzled related protein 1)
- SLC16A3 (solute carrier family 16 member 3)
- SLC7A11 (solute carrier family 7 member 11)
- SLC7A5 (solute carrier family 7 member 5)
- SLCO4A1 (solute carrier organic anion transporter family member 4A1)
- SRP72 (signal recognition particle 72)
- SYNCRIP (synaptotagmin binding cytoplasmic RNA interacting protein)
- TACC1 (transforming acidic coiled-coil containing protein 1)
- TCL1A (TCL1 family AKT coactivator A)
- TFF1 (trefoil factor 1)
- TFRC (transferrin receptor)
- TLR4 (toll like receptor 4)
- TMEM97 (transmembrane protein 97)
- TMPO (thymopoietin)
- TPM4 (tropomyosin 4)
- TYMS (thymidylate synthetase)
- UBE2C (ubiquitin conjugating enzyme E2 C)
- UPP1 (uridine phosphorylase 1)

Gene list: LJP009 A375 24H-GDC-0879-3.33
